Organism: Homo sapiens
Source: Harmonizome dataset LINCS L1000 CMAP Signatures of Differentially Expressed Genes for Small Molecules
Set type: small molecule perturbation
Association: gene-small molecule associations by differential expression of gene following small molecule perturbation
Measurement: gene expression by L1000 assay

Increased expression (144):
- POLR1D (RNA polymerase I and III subunit D)
- CSNK2A2 (casein kinase 2 alpha 2)
- S100P (S100 calcium binding protein P)
- ITGBL1 (integrin subunit beta like 1)
- VAT1 (vesicle amine transport 1)
- ABCC3 (ATP binding cassette subfamily C member 3)
- KLF6 (KLF transcription factor 6)
- DAPK1 (death associated protein kinase 1)
- EIF4B (eukaryotic translation initiation factor 4B)
- QARS
- GABARAP (GABA type A receptor-associated protein)
- IDS (iduronate 2-sulfatase)
- CAMLG (calcium modulating ligand)
- SLC7A11 (solute carrier family 7 member 11)
- KLHL24 (kelch like family member 24)
- ANXA4 (annexin A4)
- LTA4H (leukotriene A4 hydrolase)
- SCAMP1 (secretory carrier membrane protein 1)
- GABARAPL1 (GABA type A receptor associated protein like 1)
- CLDN10 (claudin 10)
- RETREG2 (reticulophagy regulator family member 2)
- TNS3 (tensin 3)
- AMDHD2 (amidohydrolase domain containing 2)
- EIF4A2 (eukaryotic translation initiation factor 4A2)
- AOPEP (aminopeptidase O (putative))
- ZMAT3 (zinc finger matrin-type 3)
- RAP1GAP (RAP1 GTPase activating protein)
- ESD (esterase D)
- SAT1 (spermidine/spermine N1-acetyltransferase 1)
- AKR1C2 (aldo-keto reductase family 1 member C2)
- TFPI (tissue factor pathway inhibitor)
- LETMD1 (LETM1 domain containing 1)
- SYF2 (SYF2 pre-mRNA splicing factor)
- ST13 (ST13 Hsp70 interacting protein)
- PCBP2 (poly(rC) binding protein 2)
- CDC25B (cell division cycle 25B)
- CCNG1 (cyclin G1)
- ZNF277 (zinc finger protein 277)
- PDZK1IP1 (PDZK1 interacting protein 1)
- KRT7 (keratin 7)
- RGCC (regulator of cell cycle)
- RAB31 (RAB31, member RAS oncogene family)
- GPNMB (glycoprotein nmb)
- H2AC25 (H2A clustered histone 25)
- OXA1L (OXA1L mitochondrial inner membrane insertase)
- TSC22D3 (TSC22 domain family member 3)
- HEBP1 (heme binding protein 1)
- ORAI3 (ORAI calcium release-activated calcium modulator 3)
- SLC16A6 (solute carrier family 16 member 6)
- ACTA2 (actin alpha 2, smooth muscle)
- LOC399491
- SELENOP (selenoprotein P)
- RPS14P3 (ribosomal protein S14 pseudogene 3)
- ZC2HC1A (zinc finger C2HC-type containing 1A)
- CDKN1C (cyclin dependent kinase inhibitor 1C)
- LAMP2 (lysosome associated membrane protein 2)
- CCNB1IP1 (cyclin B1 interacting protein 1)
- FXR1 (FMR1 autosomal homolog 1)
- GRN (granulin precursor)
- ATF4 (activating transcription factor 4)
- CD9 (CD9 molecule)
- NFE2L1 (NFE2 like bZIP transcription factor 1)
- ACTG2 (actin gamma 2, smooth muscle)
- AKR1B1 (aldo-keto reductase family 1 member B)
- GAB2 (GRB2 associated binding protein 2)
- NPC1 (NPC intracellular cholesterol transporter 1)
- CREBL2 (cAMP responsive element binding protein like 2)
- NEU1 (neuraminidase 1)
- CYP1B1 (cytochrome P450 family 1 subfamily B member 1)
- RNF13 (ring finger protein 13)
- H2AC6 (H2A clustered histone 6)
- RGS5 (regulator of G protein signaling 5)
- RPL36 (ribosomal protein L36)
- BEX4 (brain expressed X-linked 4)
- HBP1 (HMG-box transcription factor 1)
- GAA (alpha glucosidase)
- SNHG32 (small nucleolar RNA host gene 32)
- DCLK1 (doublecortin like kinase 1)
- WDR45 (WD repeat domain 45)
- SLC25A6 (solute carrier family 25 member 6)
- RSL24D1 (ribosomal L24 domain containing 1)
- SKAP2 (src kinase associated phosphoprotein 2)
- LXN (latexin)
- GOLGA8H (golgin A8 family member H)
- SULT1C2 (sulfotransferase family 1C member 2)
- 1060P11.3
- TIPARP (TCDD inducible poly(ADP-ribose) polymerase)
- EIF3F (eukaryotic translation initiation factor 3 subunit F)
- ARMCX1 (armadillo repeat containing X-linked 1)
- CCNG2 (cyclin G2)
- FN1 (fibronectin 1)
- HOXC6 (homeobox C6)
- PDGFC (platelet derived growth factor C)
- SATB1 (SATB homeobox 1)
- TCTA (T cell leukemia translocation altered)
- MYLK (myosin light chain kinase)
- SLC38A2 (solute carrier family 38 member 2)
- IGBP1 (immunoglobulin binding protein 1)
- UBXN7 (UBX domain protein 7)
- RELB (RELB proto-oncogene, NF-kB subunit)
- NOP53 (NOP53 ribosome biogenesis factor)
- ATP5MC2 (ATP synthase membrane subunit c locus 2)
- MAFF (MAF bZIP transcription factor F)
- QPCT (glutaminyl-peptide cyclotransferase)
- AHNAK2 (AHNAK nucleoprotein 2)
- NEAT1 (nuclear paraspeckle assembly transcript 1)
- RPS4Y1 (ribosomal protein S4 Y-linked 1)
- YBX3 (Y-box binding protein 3)
- CDIPT (CDP-diacylglycerol--inositol 3-phosphatidyltransferase)
- SSBP2 (single stranded DNA binding protein 2)
- HDAC5 (histone deacetylase 5)
- VDAC1 (voltage dependent anion channel 1)
- CCDC28A (coiled-coil domain containing 28A)
- GLUL (glutamate-ammonia ligase)
- HMOX1 (heme oxygenase 1)
- YPEL5 (yippee like 5)
- ZNF586 (zinc finger protein 586)
- FGF13 (fibroblast growth factor 13)
- PKD1P1 (polycystin 1, transient receptor potential channel interacting pseudogene 1)
- JAM3 (junctional adhesion molecule 3)
- SCNN1A (sodium channel epithelial 1 subunit alpha)
- MME (membrane metalloendopeptidase)
- FDFT1 (farnesyl-diphosphate farnesyltransferase 1)
- TPP1 (tripeptidyl peptidase 1)
- PBXIP1 (PBX homeobox interacting protein 1)
- PSAP (prosaposin)
- NUPR1 (nuclear protein 1, transcriptional regulator)
- RSRP1 (arginine and serine rich protein 1)
- HINT1 (histidine triad nucleotide binding protein 1)
- GNPDA1 (glucosamine-6-phosphate deaminase 1)
- LGALS3 (galectin 3)
- KLK11 (kallikrein related peptidase 11)
- RSL1D1 (ribosomal L1 domain containing 1)
- SFTPB (surfactant protein B)
- LTBP3 (latent transforming growth factor beta binding protein 3)
- DDIT3 (DNA damage inducible transcript 3)
- OSBPL1A (oxysterol binding protein like 1A)
- IMPDH2 (inosine monophosphate dehydrogenase 2)
- MPPED2 (metallophosphoesterase domain containing 2)
- APEX1 (apurinic/apyrimidinic endodeoxyribonuclease 1)
- RIOK3 (RIO kinase 3)
- NCOA4 (nuclear receptor coactivator 4)
- TP53I3 (tumor protein p53 inducible protein 3)
- ATP6AP1 (ATPase H+ transporting accessory protein 1)

Decreased expression (108):
- HMBS (hydroxymethylbilane synthase)
- FANCI (FA complementation group I)
- RAD51 (RAD51 recombinase)
- SLC27A2 (solute carrier family 27 member 2)
- ZWINT (ZW10 interacting kinetochore protein)
- GSTM3 (glutathione S-transferase mu 3)
- NCAPG2 (non-SMC condensin II complex subunit G2)
- GINS1 (GINS complex subunit 1)
- PEG10 (paternally expressed 10)
- PLAC8 (placenta associated 8)
- POLE2 (DNA polymerase epsilon 2, accessory subunit)
- DNAJC9 (DnaJ heat shock protein family (Hsp40) member C9)
- ADAMTS1 (ADAM metallopeptidase with thrombospondin type 1 motif 1)
- MAGEA6 (MAGE family member A6)
- BMP2 (bone morphogenetic protein 2)
- PCNA (proliferating cell nuclear antigen)
- MCM10 (minichromosome maintenance 10 replication initiation factor)
- STRA13
- TCL1A (TCL1 family AKT coactivator A)
- CDC6 (cell division cycle 6)
- RCAN1 (regulator of calcineurin 1)
- SNRNP25 (small nuclear ribonucleoprotein U11/U12 subunit 25)
- CKB (creatine kinase B)
- PKP2 (plakophilin 2)
- MCM6 (minichromosome maintenance complex component 6)
- RFC2 (replication factor C subunit 2)
- HNRNPAB (heterogeneous nuclear ribonucleoprotein A/B)
- LIG1 (DNA ligase 1)
- TIMELESS (timeless circadian regulator)
- MCM3 (minichromosome maintenance complex component 3)
- GINS2 (GINS complex subunit 2)
- CCND2 (cyclin D2)
- TK1 (thymidine kinase 1)
- IGFBP1 (insulin like growth factor binding protein 1)
- UCHL5 (ubiquitin C-terminal hydrolase L5)
- ACAT2 (acetyl-CoA acetyltransferase 2)
- ASF1B (anti-silencing function 1B histone chaperone)
- PLOD2 (procollagen-lysine,2-oxoglutarate 5-dioxygenase 2)
- PSPH (phosphoserine phosphatase)
- AKAP7 (A-kinase anchoring protein 7)
- ITM2A (integral membrane protein 2A)
- RGS2 (regulator of G protein signaling 2)
- CCNA2 (cyclin A2)
- HELLS (helicase, lymphoid specific)
- RFC3 (replication factor C subunit 3)
- DTL (denticleless E3 ubiquitin protein ligase adapter)
- IGFBP3 (insulin like growth factor binding protein 3)
- MYBL2 (MYB proto-oncogene like 2)
- CCNF (cyclin F)
- DNMT1 (DNA methyltransferase 1)
- MCM4 (minichromosome maintenance complex component 4)
- MCM5 (minichromosome maintenance complex component 5)
- PTGDS (prostaglandin D2 synthase)
- CDC20 (cell division cycle 20)
- TYMS (thymidylate synthetase)
- PCCB (propionyl-CoA carboxylase subunit beta)
- EED (embryonic ectoderm development)
- MAGEA3 (MAGE family member A3)
- KPNA2 (karyopherin subunit alpha 2)
- ICMT (isoprenylcysteine carboxyl methyltransferase)
- CDC25A (cell division cycle 25A)
- PDE4B (phosphodiesterase 4B)
- UAP1 (UDP-N-acetylglucosamine pyrophosphorylase 1)
- CCND1 (cyclin D1)
- MAD2L1 (mitotic arrest deficient 2 like 1)
- CDK1 (cyclin dependent kinase 1)
- FABP1 (fatty acid binding protein 1)
- YES1 (YES proto-oncogene 1, Src family tyrosine kinase)
- CTPS1 (CTP synthase 1)
- TIAM1 (TIAM Rac1 associated GEF 1)
- AGPAT5 (1-acylglycerol-3-phosphate O-acyltransferase 5)
- LMNB1 (lamin B1)
- BIRC5 (baculoviral IAP repeat containing 5)
- TMEM158 (transmembrane protein 158)
- TMEM45A (transmembrane protein 45A)
- CNN3 (calponin 3)
- VRK1 (VRK serine/threonine kinase 1)
- PRKCB (protein kinase C beta)
- DDX21 (DExD-box helicase 21)
- CXCL1 (C-X-C motif chemokine ligand 1)
- FEN1 (flap structure-specific endonuclease 1)
- CCNE2 (cyclin E2)
- TFRC (transferrin receptor)
- ATAD2 (ATPase family AAA domain containing 2)
- OLFM1 (olfactomedin 1)
- CEACAM1 (CEA cell adhesion molecule 1)
- GBP1 (guanylate binding protein 1)
- ABHD6 (abhydrolase domain containing 6, acylglycerol lipase)
- NLRP2 (NLR family pyrin domain containing 2)
- ANP32E (acidic nuclear phosphoprotein 32 family member E)
- TRIP13 (thyroid hormone receptor interactor 13)
- ABAT (4-aminobutyrate aminotransferase)
- TSPAN13 (tetraspanin 13)
- SKP2 (S-phase kinase associated protein 2)
- SDC1 (syndecan 1)
- CCL20 (C-C motif chemokine ligand 20)
- CDC7 (cell division cycle 7)
- PRKAR2B (protein kinase cAMP-dependent type II regulatory subunit beta)
- TUBG1 (tubulin gamma 1)
- MYBL1 (MYB proto-oncogene like 1)
- SLC25A13 (solute carrier family 25 member 13)
- UGT2B28 (UDP glucuronosyltransferase family 2 member B28)
- DDIT4 (DNA damage inducible transcript 4)
- TMPO (thymopoietin)
- RRM2 (ribonucleotide reductase regulatory subunit M2)
- NOLC1 (nucleolar and coiled-body phosphoprotein 1)
- FGFR4 (fibroblast growth factor receptor 4)
- PBK (PDZ binding kinase)

Set: BRD-K94012289_OSI-027_HCC515_24_h_10_um
